Organism: Homo sapiens
Source: BioGRID ORCS
Library: Brunello (human) (CRISPRn, knockout, Cas9)
Format: Pool, positive and negative selection
Genes scored: 19115
Analysis: CRISPRBetaBinomial
Hit criterion: Score.2 (p-Value) < 0.01
Study: Kwanten B (2023), PMID 36731340

Hits (151):
- PGP: Log2FC 1.9
- IRF8: Log2FC 1.86
- CYTH1: Log2FC 1.56
- NDUFA1: Log2FC 1.47
- SYNCRIP: Log2FC 1.43
- PLAGL2 (PLAG1 like zinc finger 2): Log2FC 1.32
- RSL1D1: Log2FC 1.23
- NDUFV1: Log2FC 1.21
- ALG5: Log2FC 1.19
- ALG9: Log2FC 1.17
- TMEM127: Log2FC 1.04
- ACVR1: Log2FC 1.01
- ALG6: Log2FC 1
- NDUFB5: Log2FC 0.967
- G3BP1: Log2FC 0.963
- NSD2: Log2FC 0.95
- POU2F1: Log2FC 0.944
- BMPR1A: Log2FC 0.931
- DPM1: Log2FC 0.896
- CACUL1: Log2FC 0.891
- NADK2: Log2FC 0.874
- FOXO1: Log2FC 0.864
- RCE1: Log2FC 0.861
- UBE2E1: Log2FC 0.858
- PITRM1: Log2FC 0.801
- XPO4 (exportin 4): Log2FC 0.771
- AMBRA1: Log2FC 0.723
- ING2: Log2FC 0.721
- TIMMDC1: Log2FC 0.694
- PCYT2: Log2FC 0.691
- LARP1: Log2FC 0.689
- FASTKD4: Log2FC 0.686
- ACSL4: Log2FC 0.675
- EIF3F: Log2FC 0.666
- NDUFB10: Log2FC 0.65
- NEK1 (NIMA related kinase 1): Log2FC 0.642
- SEPHS1: Log2FC 0.621
- PDCD6IP (programmed cell death 6 interacting protein): Log2FC 0.587
- TBL1Y: Log2FC 0.585
- SULT6B1: Log2FC 0.575
- ACAD9: Log2FC 0.566
- PCDHGA3 (protocadherin gamma subfamily A, 3): Log2FC 0.553
- UXS1: Log2FC 0.55
- DMP1: Log2FC 0.543
- AQP11: Log2FC 0.54
- ATG101: Log2FC 0.516
- AAGAB: Log2FC 0.512
- GNAT3: Log2FC 0.479
- ACOX1: Log2FC 0.454
- SH2D5: Log2FC 0.445
- QKI (QKI, KH domain containing RNA binding): Log2FC 0.436
- GPATCH8: Log2FC 0.426
- TAF3 (TATA-box binding protein associated factor 3): Log2FC 0.395
- PRR13: Log2FC 0.352
- CFTR: Log2FC 0.349
- COA4: Log2FC 0.323
- GPR157: Log2FC 0.322
- KCNA5: Log2FC 0.311
- TEAD1: Log2FC 0.306
- ZBTB4: Log2FC 0.278
- BDKRB1: Log2FC 0.273
- NDP: Log2FC 0.272
- AK9: Log2FC 0.271
- PXDNL: Log2FC 0.255
- FNBP1: Log2FC 0.25
- CUEDC1: Log2FC 0.235
- OR51F2: Log2FC 0.198
- HSPE1-MOB4: Log2FC 0.19
- MLPH: Log2FC 0.18
- AP1AR: Log2FC 0.165
- NOXRED1: Log2FC 0.164
- COL9A3: Log2FC 0.154
- ZNF696: Log2FC 0.149
- SCMH1: Log2FC 0.127
- MYO6: Log2FC 0.109
- AFTPH: Log2FC 0.0877
- TMEM273 (transmembrane protein 273): Log2FC 0.0574
- CES1: Log2FC 0.0553
- QPCT: Log2FC 0.0502
- SLC45A3: Log2FC 0.0278
- SYPL1: Log2FC 0.026
- RAB1B: Log2FC 0.0112
- CACNA1I: Log2FC 0.0102
- C10orf67: Log2FC -0.00115
- AIFM3: Log2FC -0.00961
- ARHGAP31: Log2FC -0.0111
- NR3C1: Log2FC -0.0231
- CCRL2: Log2FC -0.0362
- PDE4B: Log2FC -0.0378
- LHX9: Log2FC -0.0395
- NECTIN2: Log2FC -0.0622
- CCDC28A: Log2FC -0.0632
- LAYN: Log2FC -0.0679
- SLC35G4: Log2FC -0.086
- H3-3B: Log2FC -0.087
- C1orf210: Log2FC -0.0965
- ZNF416: Log2FC -0.101
- MAMLD1 (mastermind like domain containing 1): Log2FC -0.108
- PPP1R1B: Log2FC -0.129
- USP39: Log2FC -0.151
- CXCL16: Log2FC -0.155
- RAB33A: Log2FC -0.162
- DVL2: Log2FC -0.168
- ZRANB2: Log2FC -0.186
- C8orf88: Log2FC -0.197
- CCL5: Log2FC -0.197
- PGAM5 (PGAM family member 5, mitochondrial serine/threonine protein phosphatase): Log2FC -0.228
- BTNL3: Log2FC -0.232
- DHRS3: Log2FC -0.241
- GBX2: Log2FC -0.255
- SHROOM4: Log2FC -0.262
- SLC24A4: Log2FC -0.267
- SHISA8: Log2FC -0.277
- IKZF4: Log2FC -0.28
- LPCAT4 (lysophosphatidylcholine acyltransferase 4): Log2FC -0.295
- CACNG6: Log2FC -0.312
- EPHA8: Log2FC -0.329
- RUBCNL: Log2FC -0.335
- ERGIC2 (ERGIC and golgi 2): Log2FC -0.356
- ADORA3: Log2FC -0.358
- NAE1: Log2FC -0.367
- H4C3 (H4 clustered histone 3): Log2FC -0.38
- RBM24: Log2FC -0.404
- JMJD8: Log2FC -0.426
- CCNE1: Log2FC -0.472
- ZNF746: Log2FC -0.501
- TMEM60: Log2FC -0.517
- PDZK1IP1 (PDZK1 interacting protein 1): Log2FC -0.523
- BCL2L11: Log2FC -0.526
- PRR23C: Log2FC -0.533
- RBAK: Log2FC -0.534
- ATCAY: Log2FC -0.566
- HDAC1: Log2FC -0.572
- HNRNPH3: Log2FC -0.617
- TRIM28: Log2FC -0.672
- SOX11 (SRY-box transcription factor 11): Log2FC -0.678
- CCZ1B: Log2FC -0.706
- EFCC1: Log2FC -0.719
- SMG7: Log2FC -0.745
- ABI3: Log2FC -0.888
- USP7: Log2FC -1.03
- MORF4L1: Log2FC -1.03
- CCZ1: Log2FC -1.12
- TFCP2: Log2FC -1.14
- CLCC1: Log2FC -1.17
- DCP1A: Log2FC -1.21
- PNRC2 (proline rich nuclear receptor coactivator 2): Log2FC -1.47
- PRKRA: Log2FC -1.55
- DDX19A: Log2FC -1.85
- UBP1: Log2FC -1.98
- DDX19B: Log2FC -2.48

Screen: Increased/decreased drug resistance in RL, selinexor 40.0 nM
Hit genes with a positive lfc show increased resistance to selinexor|Hit genes with a negative lfc show increased sensitivity to selinexor
Cells: RL (Diffuse Large B-cell Lymphoma Cell)
Setup: Drug Exposure, 15 Days, selinexor 40.0 nM
Phenotype: response to chemicals
